Organism: Homo sapiens
Source: Harmonizome dataset LINCS L1000 CMAP CRISPR Knockout Consensus Signatures
Set type: gene perturbation
Association: gene-gene associations by differential expression of gene A following perturbation of gene B
Measurement: gene expression by L1000 assay

Increased expression (250):
SSBP2, MAP7, PROM1, SPRED2, MGLL, AKR1C3, CDC20, BCL7B, REEP1, FLRT3, RGS5, NFATC3, TPPP3, KCNK3, PPP1R3C, SCGB2A1, SCGB1D2, CDKN2C, PEG3, HOXC6, LIMCH1, RET, EHF, PITX1, ZDHHC11,
HCRT, DLK1, CLGN, RRAD, COL4A6, MEIS1, SFRP1, SLC3A1, COL4A5, LY6E, PEG10, CRISP3, LAMA5, PDGFRA, PRSS8, HMGN3, COL15A1, CYP1B1, LDOC1, ADCY9, CDC42EP3, DEPTOR, OXA1L, OBSL1, AKR1C1,
ANPEP, KANK2, ALDH3A1, RRAGA, RHOBTB3, GABRE, PLXNB2, NAPA, EPHX1, ADAT1, GAS6, GALC, TIMP1, AK1, RBPMS, FGFR3, TRIM28, SLC38A1, PSCA, CRABP2, EGLN3, CRIP2, DEGS1, ABCC4, DNAJC12,
TSPAN12, HSPA4L, CDKN1C, PNKP, TAX1BP3, MACROH2A1, KAZN, PTPN13, AGR2, GULP1, TFPI2, H1-10, H1-2, NVL, TFPI, XPO7, ST18, CDS1, SMARCA2, VLDLR, MLF1, SERPINA5, AMDHD2, RBM47, EPCAM,
LUM, PLPP3, AKR1C2, SOWAHC, SLC44A4, LAMP5, NPEPL1, PDZK1, GSTM3, ADGRL2, PTP4A3, DTX4, EXOC3, TCEAL9, UCP2, DNALI1, CA2, WLS, FOXA1, RHOD, TRPS1, TJP3, INSM1, CIZ1, CHN2,
BLNK, ENPP2, SPAG6, KRT7, TXLNA, PLEKHA5, DHCR24, CASP10, CBX5, TOX3, BCAT2, SLC2A4RG, MN1, SLC25A1, NFASC, SH3GLB2, HOXC10, IFT122, FOLR1, QPRT, G6PD, LAMB1, NQO1, RAB40B, FCER2,
TMT1A, PKM, SIX2, FAM13A, PFKM, PLCL1, TUSC3, ETS2, PABPC4, MLXIP, TGFBI, ST6GALNAC5, MYCN, GOLM1, FARP1, TMPRSS4, SLC34A2, RCAN2, GATA2, BICC1, RYBP, CDC42BPB, TFRC, LRP2, TTC39A,
SHOX2, IFI44, CTSC, FOXL2, STK26, BEX4, NPTX2, NBEA, ARID4A, PRKD2, CTSV, COL4A3, ENG, S100A14, SCGB1A1, SLC24A3, BAD, H2AC6, IFT140, CFH, NFE2, CPB1, CAPNS1, TNNI2, CAPN2,
JUP, MB, TEAD3, STC1, TCF21, SKP2, AGRN, TNS1, PDCD6, SPAG16, MMP1, ARG2, SMYD3, SPRY4, INTS1, EDNRA, ITGA4, PLCE1, WNT5A, PKP4, ACIN1, TBCD, H2BC5, POR, RTN2,
SDHAP1, ATP6V1D, MAT2A, TSPYL5, ZSCAN18, MSMB, CLIC2, PLCB4, AUTS2, AQP3, WDR26, DHX30, DENND4C, LPAR1, ARHGAP6, P4HTM, SIK1, CLDN3, MOK, MANSC1, ALDOA, PPL, AGAP1, AHR, ELMO3

Decreased expression (250):
IKBKE NRN1 FABP7 ABCA1 AKAP12 MMP12 HAL NRCAM TLE1 MT1X NAMPT BCL2A1 PI3 LY96 PKIA ALOX5AP CXCL8 CST7 CHI3L1 S100A10 FOXO1 PUF60 CEMIP USP7 TCN1
AKAP8 AQP9 NMB PLAUR SORBS1 FKBP11 GPR137B CTSB SERPINB9 CCL4 AP1S2 GPM6B GZMA CXADR CD200 MMP9 CD163 SAT1 S100A8 BMP4 SYT11 SLC2A5 IL2RB ALDH5A1 PLEKHO2
APOC1 MT1H FCGR3B JAG1 IRS2 SPOCK1 ST3GAL5 CALB1 AIM2 GNLY ISG20 C1orf54 CSF2RB F2RL1 SNX10 COL11A1 CDO1 HCLS1 GIMAP4 PDE4B KLF9 GZMK FCER1G ACOT7 MICAL2
C1S RUBCNL GGH PNMA2 SULF1 MERTK AIF1 NKG7 CPA3 FPR1 TMEM158 PLAU TREM1 MFNG RPS27L NEDD9 PHACTR1 MXRA5 GSAP DIAPH2 CYBB EMP1 CCNA1 GPX2 ENO2
CASP2 FAR2 ATOX1 CARMIL1 RELB MT2A MT1HL1 RGS10 KLF2 EIF1AY TUBB2A TNC ARHGEF6 MARCKS FGA RPL36 RCAN1 RRS1 VSNL1 LCK CYFIP1 BHMT GLUL MAFF FCGBP
CHD7 HPRT1 UGT2B15 ARG1 PARP4 SFRP4 TLR4 NCKAP1L REEP5 KCTD20 ANXA2P2 NCAM1 LCP1 IFITM2 SLC10A1 SOD1 F2R BTK CXCL13 CLEC2B CRELD2 GALNT1 SRPX2 CD93 RPS17
CTSG F12 SEC61G RHOB CXCR4 PLCG2 TM6SF1 RNASE3 S100B PDIA3 ENTPD1 ARHGAP26 MPO TNFAIP3 TPST2 CD48 COL5A2 SLC25A14 SULT1B1 LYST BTG3 IL1RAP HEXB TNIK MT1G
PCP4 AHCYL2 KLRG1 THBS2 NUDT4 ADGRE1 PTPRE SDF2L1 EIF5A BNC2 LAPTM5 GSTO1 ALDH3A2 TEK S100A7 CFHR4 HSD11B1 LINC00623 IER2 ANXA1 SLC16A1 CD27 TFF3 MYO7A LOXL2
METRN SLA PTPRZ1 GZMH ABCA6 MCUR1 C3AR1 RNFT1 ELF1 TKTL1 LPP MYDGF LAIR2 JMJD1C PSAP ERAP1 HPR SPARC HLA-F-AS1 NFE2L3 TSPAN31 ELMO1 SRGN PLTP GIMAP5
CARD8 GYPC MS4A1 TPD52 IL2RG RPS4Y1 NDRG4 RAB15 PMP2 TYR EDNRB ACOT9 ARHGAP15 DACT1 GAS7 PADI2 NCF2 C8B DYNC1I1 CBR4 HK3 RWDD3 CD53 CNR1 MRPS28

Gene list: NME1-NME2
NME1-NME2 readthrough (NCBI Entrez Gene Database, 654364)
Link: https://ncbi.nlm.nih.gov/gene/654364
